Organism: Homo sapiens
Source: CM4AI KOLF21J CRISPRi Gene Perturbation Atlas, Harmonizome

Up-regulated genes (196):
ABCA10, ACOT12, ADAMTS7, AJM1, AKR7A3, ALAS1, ALG10B, ALKBH4, ALPL, APEH, ARG2, ARRB2, ASTL, ATF7IP2, B4GALNT2, BCL2L15, BMP2, C10orf90, C3orf49, C7orf57, CALHM3, CAPN13, CARD16, CASQ1, CCDC57,
CCL27, CD93, CDH17, CFAP99, CFHR3, CHRD, CIMAP1D, CIMIP1, CLEC20A, CLEC4G, CPHXL2, CRB1, CXCL13, CXorf65, CYP26C1, CYP2C19, DDN, DEFB135, DGCR6, DGKA, DNAH12, DNLZ, DRC7, EFCAB3, EFCC1,
EHF, EPHA3, ERFE, ERICH6, F5, FAM3D, FATE1, FSHR, GALNT15, GBP1, GLUD2, GNRHR, GP1BB, GPAT3, GPR50, GPR55, GPR61, GPR62, GSTA2, H3-7, HBB, HCK, HCRTR2, HEPACAM, HK3,
HKDC1, HOXD1, IARS2, IL10RA, IL19, INSL6, IQCN, ITGAM, ITGB2, KCNJ9, KCNMA1, KIF11, KLF4, KLHL22, KLK12, LDOC1, LITAF, LIX1, LOC124900192, LRRC3, LRRC43, LRRC70, LRRC75A, LRRC8C, LST1,
MAB21L1, MAGEA2B, MAGIX, MAJIN, MAMLD1, MESD, METTL21C, MMP2, MND1, MPEG1, MPIG6B, MSANTD3, MYH2, NCKIPSD, NFILZ, NLRP2, NMBR, NOTO, NRSN1, NTRK2, NXPH4, OOSP3, OPRM1, OR10AG1, OR13A1,
OR2B6, OR2J2, OR51B5, OTUD7A, PAK3, PAPOLB, PCDHAC2, PGLYRP4, PLAAT4, PLPP4, PMF1, PRB4, PRH2, PRSS56, PSMA8, PTGDR, RAD51AP2, RGPD4, RHAG, RHOJ, RNF183, RORC, S100Z, SCNN1B, SERPING1,
SH2D4B, SLAMF1, SLC38A3, SLCO1C1, SLCO2B1, SMIM41, SNRPD2, SPDYE11, SPINK9, SPRR1B, SV2B, SYN3, SYTL4, TAF9B, TDRD6, TECR, TFF3, TIPE2, TLR4, TMEM14C, TMEM225B, TMEM71, TMOD4, TMPRSS15, TNFSF10,
TOLLIP, TPH1, TRIM4, TRPC7, TRPV3, TRPV6, TSPAN12, TSPAN8, TTC24, TUBA3E, TUBB8, VSIG10L2, WDR7, WEE2, WFDC6, ZC3H11B, ZDHHC3, ZNF503, ZNF596, ZNF723, ZNF98

Silenced gene: ZNF264
